Organism: Homo sapiens
Source: Enrichr library RummaGEO DrugPerturbations 2025
Set type: genes differentially expressed after treatment with a drug or compound
Resource: https://rummageo.com/

Up-regulated or higher (176):
ADAR ADGRG6 ANGPT2 ANK3 ANKRD1 ANTXR2 ANXA3 APLN APOL1 ATL1 ATP6V0A2 B2M BACE2 BHLHE40 BST2 CCL2 CCL5 CCNA1 CCND3 CD55 CDCP1 CFB CFLAR CLDN11 CLEC1B
CMPK2 COLEC12 CTSS CXCL1 CXCL10 CXCL3 CXCL6 CXCL8 CYP1B1 DDX60 DDX60L DIPK2B DTX3L EDN1 EFEMP1 EGLN1 EIF2AK2 ERAP1 ESM1 F3 FAM167A FRMPD4 GABRA2 GBP1 GNLY
GOLM1 H1-0 H3-3B HDAC9 HECW2 HELZ2 HEPACAM HERC6 HHEX HLA-A HLA-B HLA-C HLA-DOB HSD11B1 ICAM1 IER3 IFI27 IFI35 IFI44 IFI6 IFIH1 IFIT1 IFIT3 IFITM1 IFITM3
IL1B IL32 INSIG1 INSIG2 IRF7 IRF9 ISG15 ITM2A KDR LAMC2 LAP3 LGALS3BP LGALS9 LIF LIPG LPXN LY6E LY75-CD302 MCFD2 MICB MLKL MX1 NAV3 NFKBIZ NMI
NQO1 NRCAM OAS1 OAS2 OAS3 OASL PALMD PARP10 PARP12 PARP14 PARP9 PDGFB PELO PGAP1 PHF11 PLAAT4 PLAU PLSCR1 PMP22 POU2F2 PRSS23 PSMA3 PSMB9 PSME1 PSME2
PTCHD3 PTTG1IP PTX3 RASGRF2 RHBDF2 RIGI RNF149 RNF213 SAMD9 SAMD9L SAMHD1 SCO2 SEC14L2 SEC14L3 SECTM1 SLC1A1 SOD2 SORBS2 SP100 SQOR STAT1 STOM SWAP70 TCAF2 TDRD7
TFPI2 TGDS TGFBR2 THBD THEMIS2 TM4SF1 TM4SF18 TNFSF15 TNFSF18 TNIP3 TPK1 TRANK1 TRIM14 TRIM21 TRIM22 TRIM25 TXNRD1 UBE2G2 UBE2L6 USP18 WARS1 XAF1 XPNPEP2 YPEL2 ZC3HAV1
ZNFX1

Down-regulated or lower (92):
ALDH3A1 TEX54 DAAM2 MINDY4 GJA5 WNT11 PRKCA HMCN1 FZD7 CRTAC1 OR5H14 TEX19 FBN2 MYRIP SLC45A4 GJA4 EIF4B CHST3 GRB10 PALM BLACAT1 RNASE1 RASSF10 TMEM176A CFH
OXTR LMO7 PTPRM FAM180A RPL6 FBLN5 SLCO2A1 EDIL3 SNED1 CA12 ARMH4 HSPA12A RAMP1 PCDHB7 ALPK3 SORT1 PARVA TAF1L FFAR4 RUNX1T1 EPS8 FABP4 LMOD1 NIBAN1 CCL14
RPUSD4 MGP CCDC80 LRIT3 FLT4 LDB2 POSTN FOXP1 PHGDH A1CF NFYA HSPB6 ACE TIMP2 SCUBE3 IRAG1 RPS6KA2 LIMCH1 MRC1 RPS4X SUPT3H PICK1 FLRT2 TSSK2 SHROOM2
SHC2 PI16 ZNF467 TNFRSF10D RPL7 VILL UBE4B PRICKLE1 VWF LMNB1 PCDHB6 PLVAP C7orf57 MYH10 ENPP2 MEST KCNG3

Gene list: GSE233679 5 V 11 NICOTINAMIDE HUMAN
Study: GSE233679
